Set: ETC-206_RKO
Species: Homo sapiens
Database: Harmonizome dataset Tahoe Therapeutics Tahoe 100M Perturbation Atlas
Description: ETC-206 perturbation in RKO cell line (Tahoe Therapeutics)
Set type: drug perturbation
Association: gene-drug perturbation associations by differential expression of gene following drug perturbation
Measurement: gene expression by RNA-seq

Increased expression (100):
HSP90AA1 FRMD6 HSP90AB1 ZEB1 POTEF ACTG1 MCL1 ENO1 HMGA2 PABPC1 NPM1 AHNAK EEF2 ARHGAP22 SGMS2 HSPD1 RPL3 IMMP2L SP100 SFPQ CORO1C EIF4A1 SEMA3A ABL2 DNAJC5
AGO2 SET HSPA8 SERPINE1 UAP1 GFPT2 PHC2 CAPRIN2 RCOR1 SRRM2 PTPRG ASAP2 HNRNPA1 APLP2 EIF4B INTS6 TRIP12 EXT1 MYL6 PSMD2 PCBP2 PTPN1 EIF3A PPP1R15A STAT1
TPM3 ZSWIM6 PITPNC1 SPRY4 AKAP12 VPS13B SAMD4A NAV2 FAM120A EIF4G2 LOC102724023 MYH9 NRDC EIF4G1 DOCK1 MTHFD2L EEF1A1 SUPT16H LDHA RPL4 WNK1 PUM3 ANKRD17 NUDC EIF2AK2
ASAP1 ARHGAP31 WNT2B EFNB2 KLF10 DDX5 CYP51A1 TIMP1 HUWE1 SHANK1 CALR HIVEP2 TRIB1 NIBAN2 UBE2D3 PICALM YWHAZ STK24 CNOT1 SPTAN1 COL27A1 SATB2 CCT6A GDI2 ARAP2

Decreased expression (100):
HSPA5, RPS6, GAPDH, RPL35A, MT2A, TPT1, ELL2, TRIO, RBPJ, HSP90B1, RPLP1, RPL12, DLC1, RPL8, RPS24, RPS21, LAMB3, RPS19, RPLP2, ANTXR2, LPP, MAP4K5, RPS29, RPL11, RPL37A,
FTL, TMSB10, RPL34, GOLGA4, TNFRSF10B, RPL38, FLNB, WSB1, KDM3A, RTN4, SMURF2, IARS1, TPD52, RPL30, TXNRD1, GNAS, NF1, CREB5, DIAPH3, NDRG1, YEATS2, RPL13A, PTK2, RPS13, RPL31,
RPL36, MTDH, HMGA1, NAV3, FOXO3, ZNF292, RBM39, USP3, CANX, FRMD4A, RB1CC1, RLF, ERO1A, RPS25, MKLN1, CACNA2D1, TTR, ZFAND3, RRBP1, PRKRIP1, RPL7A, SBF2, RPL19, RPL28, OSBPL8,
RPL35, PDIA3, KPNB1, MMAB, CAPN2, BRWD3, C2CD2, ITGB1, RAD21, PARD3, RPS5, SSR3, TRPC4AP, RPL9, RPLP0, NAP1L1, NFKBIZ, FNDC3B, CALD1, MROH1, RPL32, NUP58, RPL26, RPS20, RPS16
